Organism: Homo sapiens
Source: Enrichr library LINCS L1000 Chem Pert
Set type: genes differentially expressed after treatment with a drug or compound
Resource: https://clue.io/

Up-regulated or higher (127):
- ACOX1 (acyl-CoA oxidase 1)
- ADARB1 (adenosine deaminase RNA specific B1)
- ADCK2 (aarF domain containing kinase 2)
- ADRA1A (adrenoceptor alpha 1A)
- AHNAK (AHNAK nucleoprotein)
- ANAPC5 (anaphase promoting complex subunit 5)
- AP1M2 (adaptor related protein complex 1 subunit mu 2)
- ARHGAP19 (Rho GTPase activating protein 19)
- ARHGEF6 (Rac/Cdc42 guanine nucleotide exchange factor 6)
- ASMTL (acetylserotonin O-methyltransferase like)
- ATF1 (activating transcription factor 1)
- ATOSB (atos homolog B)
- ATP5F1D (ATP synthase F1 subunit delta)
- ATP5MJ (ATP synthase membrane subunit j)
- ATP8B2 (ATPase phospholipid transporting 8B2)
- ATXN2L (ataxin 2 like)
- CACNA1I (calcium voltage-gated channel subunit alpha1 I)
- CALU (calumenin)
- CAPZA2 (capping actin protein of muscle Z-line subunit alpha 2)
- CCND2 (cyclin D2)
- CEP72 (centrosomal protein 72)
- CLCNKB (chloride voltage-gated channel Kb)
- CLN8 (CLN8 transmembrane ER and ERGIC protein)
- COX7C (cytochrome c oxidase subunit 7C)
- CTRB2 (chymotrypsinogen B2)
- CYP2R1 (cytochrome P450 family 2 subfamily R member 1)
- DDAH1 (dimethylarginine dimethylaminohydrolase 1)
- DICER1 (dicer 1, ribonuclease III)
- DIPK2B (divergent protein kinase domain 2B)
- DNASE1L2 (deoxyribonuclease 1 like 2)
- ERBIN (erbb2 interacting protein)
- FAM234B (family with sequence similarity 234 member B)
- FBLN2 (fibulin 2)
- GLO1 (glyoxalase I)
- GNAI3 (G protein subunit alpha i3)
- GYG2 (glycogenin 2)
- HAX1 (HCLS1 associated protein X-1)
- HBB (hemoglobin subunit beta)
- HNRNPA3 (heterogeneous nuclear ribonucleoprotein A3)
- HNRNPH3 (heterogeneous nuclear ribonucleoprotein H3)
- HOXA11 (homeobox A11)
- HSPG2 (heparan sulfate proteoglycan 2)
- HUNK (hormonally up-regulated Neu-associated kinase)
- HUS1 (HUS1 checkpoint clamp component)
- IBTK (inhibitor of Bruton tyrosine kinase)
- IFNA10 (interferon alpha 10)
- IL16 (interleukin 16)
- IL21R (interleukin 21 receptor)
- INE1 (inactivation escape 1)
- IPO7 (importin 7)
- IREB2 (iron responsive element binding protein 2)
- ITCH (itchy E3 ubiquitin protein ligase)
- ITGB4 (integrin subunit beta 4)
- ITGB5 (integrin subunit beta 5)
- ITIH4 (inter-alpha-trypsin inhibitor heavy chain 4)
- JUN (Jun proto-oncogene, AP-1 transcription factor subunit)
- KAT8 (lysine acetyltransferase 8)
- KCNA10 (potassium voltage-gated channel subfamily A member 10)
- KDM4A (lysine demethylase 4A)
- KDM4B (lysine demethylase 4B)
- KIF15 (kinesin family member 15)
- KLK13 (kallikrein related peptidase 13)
- KPNB1 (karyopherin subunit beta 1)
- KRT19P2 (keratin 19 pseudogene 2)
- KRT5 (keratin 5)
- LDB3 (LIM domain binding 3)
- LMX1B (LIM homeobox transcription factor 1 beta)
- LOX (lysyl oxidase)
- MAP2K2 (mitogen-activated protein kinase kinase 2)
- MAP4K1 (mitogen-activated protein kinase kinase kinase kinase 1)
- MAPRE3 (microtubule associated protein RP/EB family member 3)
- MEIS3P1 (Meis homeobox 3 pseudogene 1)
- MIS18A (MIS18 kinetochore protein A)
- MPP3 (MAGUK p55 scaffold protein 3)
- MSX1 (msh homeobox 1)
- MT1G (metallothionein 1G)
- MTMR7 (myotubularin related protein 7)
- MYO1F (myosin IF)
- NBR1 (NBR1 autophagy cargo receptor)
- NCR3 (natural cytotoxicity triggering receptor 3)
- NOS2 (nitric oxide synthase 2)
- NOX4 (NADPH oxidase 4)
- NOX5 (NADPH oxidase 5)
- NPAS2 (neuronal PAS domain protein 2)
- NPHS1 (NPHS1 adhesion molecule, nephrin)
- NR4A2 (nuclear receptor subfamily 4 group A member 2)
- NRP1 (neuropilin 1)
- NRXN3 (neurexin 3)
- NSUN6 (NOP2/Sun RNA methyltransferase 6)
- NTRK2 (neurotrophic receptor tyrosine kinase 2)
- NUCB1 (nucleobindin 1)
- OAZ2 (ornithine decarboxylase antizyme 2)
- OGFRL1 (opioid growth factor receptor like 1)
- OLFML2B (olfactomedin like 2B)
- PDE4DIP (phosphodiesterase 4D interacting protein)
- PLXNB2 (plexin B2)
- PPAN (peter pan homolog)
- PPFIBP2 (PPFIB scaffold protein 2)
- PPIA (peptidylprolyl isomerase A)
- PRAME (PRAME nuclear receptor transcriptional regulator)
- PRDM4 (PR/SET domain 4)
- PRL (prolactin)
- PTMA (prothymosin alpha)
- PUS7L (pseudouridine synthase 7 like)
- QPCTL (glutaminyl-peptide cyclotransferase like)
- RAB3GAP2 (RAB3 GTPase activating non-catalytic protein subunit 2)
- RBM42 (RNA binding motif protein 42)
- RENBP (renin binding protein)
- RETSAT (retinol saturase)
- SHTN1 (shootin 1)
- SIRT3 (sirtuin 3)
- SLC66A2 (solute carrier family 66 member 2)
- SNRPD3 (small nuclear ribonucleoprotein D3 polypeptide)
- SPICE1 (spindle and centriole associated protein 1)
- STK10 (serine/threonine kinase 10)
- SULT1E1 (sulfotransferase family 1E member 1)
- TAF6 (TATA-box binding protein associated factor 6)
- TAOK2 (TAO kinase 2)
- TBXA2R (thromboxane A2 receptor)
- TCF12 (transcription factor 12)
- TFCP2 (transcription factor CP2)
- TM4SF1 (transmembrane 4 L six family member 1)
- USP7 (ubiquitin specific peptidase 7)
- WDR59 (WD repeat domain 59)
- WFDC8 (WAP four-disulfide core domain 8)
- YRDC (yrdC N6-threonylcarbamoyltransferase domain containing)
- ZNF132 (zinc finger protein 132)

Down-regulated or lower (170):
ABCA5 ABCA6 ACAT1 ACO2 ADAM28 ADAMTS2 ADCY10 ADD1 ADH5 ADRB3 AGPAT3 AGPAT4 ALX3 AMDHD2 AMT AMZ2 ANKRD12 AP1S1 AP1S2 APOE APRT ARHGAP28 ARID5B ASPH ATP9A
ATXN7L1 AUP1 AURKA BABAM2 BAD BAHD1 BCAT2 BCR BFAR BNIP3L BRD4 BSPRY BTC BUB1 C11orf71 C1GALT1 CA12 CA4 CADM3 CADM4 CALML5 CASKIN2 CASP1 CASP6 CAV1
CCDC144A CCL5 CCNL1 CCR9 CD33 CD81 CDC14B CDK14 CDV3 CEACAM5 CENPC CEP83 CEP85 CFAP410 CHRNA1 CLN3 CLXN CNOT4 CNTLN COL8A1 COMMD10 COQ8A CPNE1 CPNE6 CPSF1
CRB1 CRBN CREB1 CSNK2A1 CT62 CYLD DAG1 DDIT4 DDX19A DHRS2 DHRS7 DMPK DNAJC4 DTNB DUX1 DYNC2LI1 EDNRB EGR1 EIF4E2 EIF4EBP1 EML3 EP300 EPHB3 EPRS1 ESRP2
ESRRA EXOSC2 FAM53B FBXL6 FBXW7 FGFR2 FOXG1 GATA4 GP2 GRB10 GYS1 HAND2 HDAC6 HEG1 HFE HIKESHI HLA-DOA HOOK1 HOXA6 HPCAL4 HSD17B11 HSPB1 HTR3B IARS2 ICAM3
IFNA2 IPO9 JADE2 KAT6A KLHL21 KPLCE LDAH MAPKAPK2 METRN MSH6 MUC1 NALF2 NGRN NPRL2 NUS1P3 PARP1 PGAP4 PHGDH PLEKHM1 PRCP PRDX6 PSMD2 PTK2B PXDC1 RECK
RHOV RSRP1 RTL10 SCP2 SDHB SGCB SH3BP5 SKIC2 SMC1A SMNDC1 SORBS3 STAT3 TASOR2 TBP TCEA2 TIMP2 TMEM258 TRIM13 USP14 ZNF821

Gene list: CPC013 ASC 24H-BRD-K87909389-10.0
